Organism: Homo sapiens
Source: ChEA3 benchmark signatures
Content: genes that go down after a single transcription factor is knocked out, knocked down or overexpressed (GEO study)

Genes (456):
ABI2, ACSL4, ACTR2, ADAMTS9, ADGRL2, ADGRV1, ADH5, AFDN, AGO1, ANKHD1, ANKRD11, ANKRD17, ANP32E, ANXA2, ANXA5, API5, APP, AQP1, ARF3, ARL4C, ARL6IP1, ARPP19, ASNS, ASPM, ATM,
ATRX, ATXN7L3B, BAZ1B, BBX, BCAT1, BCLAF1, BIRC6, BLTP1, BLTP2, BPTF, BRWD3, BZW1, CALU, CAND1, CANX, CAPRIN1, CBX5, CCAR1, CCDC80, CCDC88A, CCNG1, CDC42, CELSR2, CEMIP2, CENPE,
CENPF, CEP170, CEP350, CHD1, CHD4, CHD7, CHD9, CKAP2, CKAP5, CLIC4, CNN3, CNOT1, CNTNAP2, COL1A1, COL3A1, COL4A5, COL4A6, COL5A2, COL6A3, COX7B, COX7C, CPSF2, CPSF6, CSDE1, CSE1L,
CSNK1A1, CTNNB1, CUL4B, DCAF7, DDX17, DDX21, DDX3X, DDX5, DDX6, DEK, DHFR, DHX15, DHX9, DICER1, DNAJA1, DPYSL2, DPYSL3, DPYSL5, DSC3, DST, DTX4, DYNC1H1, EDNRB, EEF1A1, EIF2S3,
EIF3E, EIF4A2, EIF4B, EIF4G2, EIF5, EIF6, ELOVL5, EML4, ENAH, EPB41, EPB41L5, EPHA7, EPRS1, EXOC5, EZR, FADS1, FAT1, FAT4, FDFT1, FGFBP3, FGFR2, FNBP1L, FSTL1, FUBP1, FXR1,
FZD7, FZD9, G3BP1, G3BP2, GDI2, GJA1, GLI3, GLO1, GLUL, GMFB, GOLGB1, GPATCH2L, GPC3, GPC4, GPM6B, GREB1L, GTF2I, H3-3A, HACD3, HAPLN1, HDAC2, HECTD1, HEPH, HIF1A, HINT1,
HIP1, HIPK2, HMGA2, HMGB1, HMGCR, HMGCS1, HNRNPA2B1, HNRNPA3, HNRNPC, HNRNPDL, HNRNPH1, HNRNPK, HNRNPR, HNRNPU, HP1BP3, HSP90AA1, HSP90B1, HSPA4, HSPA9, HSPD1, HUWE1, IARS1, ICE1, IDH1, IDS,
IGDCC3, IGF1R, IGF2, IGF2BP1, IGF2BP3, IGFBP3, IGFBP5, IL6ST, ILDR2, ILF3, IPO5, IPO7, IPO9, ITGB1, KDM3B, KDM5B, KIF1B, KIF21A, KIF5B, KMT2A, KPNB1, KTN1, LARP1, LARS1, LBR,
LDHB, LGR4, LIN28B, LMAN1, LUC7L3, LUM, MACF1, MAP1B, MAP4K4, MAPK6, MARCKS, MAT2A, MATR3, MBNL3, MCL1, MCM4, METAP2, MIB1, MKI67, MLEC, MORF4L1, MORF4L2, MSH6, MSN, MT-CO1,
MT-CO3, MT-ND5, MTRNR2L12, MYH10, NAP1L1, NARS1, NASP, NAV1, NCKAP1, NCOR1, NEO1, NES, NID2, NIPBL, NKTR, NONO, NPEPPS, NPM1, NREP, NSD1, NSD2, NSD3, NTRK2, NUCKS1, NUCLEOLIN,
NUDT21, NUFIP2, NUP153, NUP205, OGT, OSBPL8, PABPC1, PAICS, PANK3, PAPOLA, PARP1, PBX1, PCDH18, PDS5A, PEG3, PFN2, PHF3, PHF6, PHIP, PLEKHA8, PLP1, PLS3, PNISR, POLR2B, POSTN,
PPP1CB, PPP1CC, PRKAR1A, PRKDC, PRP4K, PRPF40A, PRRC2B, PRRC2C, PRTG, PSAT1, PSIP1, PTAR1, PTMA, PTPN11, PTPN13, PTPRS, PTPRZ1, PUM2, QKI, RAD21, RAI14, RANBP2, RBFOX2, RBM25, RBM39,
RBMX, RPL17, RPL23, RPL26, RPL30, RPL31, RPL34, RPL35, RPL36AL, RPL37, RPL39, RPL41, RPL5, RPL7, RPL9, RPL9P8, RPS15A, RPS18, RPS23, RPS24, RPS27, RPS27A, RPS29, RPS3A, RPS7,
SACS, SAE1, SCRN1, SDC2, SDC4, SDK2, SEPTIN11, SEPTIN6, SEPTIN7, SERBP1, SESN3, SET, SETD2, SETD5, SETX, SF3B1, SFPQ, SINHCAF, SIPA1L2, SLC16A1, SLC22A5, SLC25A36, SLC39A6, SLC4A8, SLC5A3,
SLC7A11, SMARCA1, SMARCA5, SMARCC1, SMARCE1, SMC1A, SMC3, SMC4, SMG1, SNRNP200, SON, SOX11, SOX2, SP1, SP3, SPAG9, SPARC, SQLE, SREK1, SRP9, SRRM2, SRSF1, SRSF11, SRSF3, SSB,
ST13, STAG2, STK26, SUPT16H, SYNCRIP, SYNE2, TAOK1, TAX1BP1, TCEA1P2, TCEAL9, TCF12, TFDP2, THRAP3, TJP1, TMBIM6, TMEM123, TMEM47, TMPO, TMSB15A, TMSB4X, TNKS, TNPO1, TOP2A, TOP2B, TP53BP1,
TPBG, TPM4, TPR, TPT1, TRAM1, TRIM2, TRIM24, TRIM71, TTC3, TUBA1A, TUBA1B, TUBB2A, TXNRD1, U2SURP, UBE2D3, UBR4, UBR5, UBXN4, UBXN7, USP34, USP9X, VANGL2, VAT1L, VCAN, VGLL3,
WAC, WLS, WNK1, XPO1, XPO7, XPOT, XRCC5, XRN2, YAP1, YBX1, YWHAE, YWHAG, YWHAQ, YWHAZ, ZC3H11A, ZC3H13, ZDHHC20, ZEB2, ZFHX4, ZFR, ZIC3, ZKSCAN8, ZMYM2, ZMYM3, ZMYM4,
ZNF207, ZNF24, ZNF532, ZNF608, ZNF638, ZNF664

Experiment: GATA6 OE HESC HUMAN GSE69322 KSRMEDIA RNASEQ DOWN
